Gene list: LJP005 MCF7 3H-TWS-119-10
Species: Homo sapiens
Database: Enrichr library LINCS L1000 Chem Pert
Set type: genes differentially expressed after treatment with a drug or compound
Resource: https://clue.io/

Up-regulated or higher (32):
- ABCC5 (ATP binding cassette subfamily C member 5)
- ACOT7 (acyl-CoA thioesterase 7)
- AHNAK (AHNAK nucleoprotein)
- APOD (apolipoprotein D)
- CADPS2 (calcium dependent secretion activator 2)
- CHI3L1 (chitinase 3 like 1)
- COL5A2 (collagen type V alpha 2 chain)
- CRIP2 (cysteine rich protein 2)
- CTSE (cathepsin E)
- DLK1 (delta like non-canonical Notch ligand 1)
- ELF5 (E74 like ETS transcription factor 5)
- FABP7 (fatty acid binding protein 7)
- FGFR2 (fibroblast growth factor receptor 2)
- GADD45A (growth arrest and DNA damage inducible alpha)
- GREB1 (growth regulating estrogen receptor binding 1)
- GSN (gelsolin)
- HLA-DQB1 (major histocompatibility complex, class II, DQ beta 1)
- HOPX (HOP homeobox)
- IGFBP5 (insulin like growth factor binding protein 5)
- IGHM (immunoglobulin heavy constant mu)
- LTF (lactotransferrin)
- MAOB (monoamine oxidase B)
- NPDC1 (neural proliferation, differentiation and control 1)
- PAN2 (poly(A) specific ribonuclease subunit PAN2)
- RAMP1 (receptor activity modifying protein 1)
- SERPINA3 (serpin family A member 3)
- SFTPA2 (surfactant protein A2)
- SFTPB (surfactant protein B)
- SLC6A14 (solute carrier family 6 member 14)
- TCN1 (transcobalamin 1)
- TFPI (tissue factor pathway inhibitor)
- TNNT1 (troponin T1, slow skeletal type)

Down-regulated or lower (52):
- TFPI2 (tissue factor pathway inhibitor 2)
- ID4 (inhibitor of DNA binding 4)
- LDHB (lactate dehydrogenase B)
- GNG11 (G protein subunit gamma 11)
- RIN2 (Ras and Rab interactor 2)
- TIMP4 (TIMP metallopeptidase inhibitor 4)
- SOX9 (SRY-box transcription factor 9)
- RHOBTB3 (Rho related BTB domain containing 3)
- JUN (Jun proto-oncogene, AP-1 transcription factor subunit)
- GPX3 (glutathione peroxidase 3)
- TNFRSF11B (TNF receptor superfamily member 11b)
- AKAP7 (A-kinase anchoring protein 7)
- AMOTL2 (angiomotin like 2)
- JUNB (JunB proto-oncogene, AP-1 transcription factor subunit)
- SNAP25 (synaptosome associated protein 25)
- IGFBP7 (insulin like growth factor binding protein 7)
- IGFBP6 (insulin like growth factor binding protein 6)
- PHLDA1 (pleckstrin homology like domain family A member 1)
- DICER1 (dicer 1, ribonuclease III)
- CLEC2B (C-type lectin domain family 2 member B)
- YTHDF1 (YTH N6-methyladenosine RNA binding protein F1)
- STAT3 (signal transducer and activator of transcription 3)
- ADRB2 (adrenoceptor beta 2)
- ADM (adrenomedullin)
- HES1 (hes family bHLH transcription factor 1)
- PTGES (prostaglandin E synthase)
- ATP1B1 (ATPase Na+/K+ transporting subunit beta 1)
- EXT1 (exostosin glycosyltransferase 1)
- ID3 (inhibitor of DNA binding 3)
- ADAMTS1 (ADAM metallopeptidase with thrombospondin type 1 motif 1)
- ID1 (inhibitor of DNA binding 1)
- G0S2 (G0/G1 switch 2)
- TM4SF1 (transmembrane 4 L six family member 1)
- LAMB1 (laminin subunit beta 1)
- EIF4A1 (eukaryotic translation initiation factor 4A1)
- GNAI1 (G protein subunit alpha i1)
- SMAD3 (SMAD family member 3)
- NAT1 (N-acetyltransferase 1)
- GEM (GTP binding protein overexpressed in skeletal muscle)
- DUSP4 (dual specificity phosphatase 4)
- KDM3A (lysine demethylase 3A)
- HK2 (hexokinase 2)
- FHL1 (four and a half LIM domains 1)
- CCL4 (C-C motif chemokine ligand 4)
- SPP1 (secreted phosphoprotein 1)
- IFRD2 (interferon related developmental regulator 2)
- GZMB (granzyme B)
- ID2 (inhibitor of DNA binding 2)
- EGR1 (early growth response 1)
- FAM171A1 (family with sequence similarity 171 member A1)
- MAFF (MAF bZIP transcription factor F)
- NR4A2 (nuclear receptor subfamily 4 group A member 2)
